Set: caffeic acid-3053
Species: Homo sapiens
Database: Harmonizome dataset CMAP Signatures of Differentially Expressed Genes for Small Molecules
Set type: small molecule perturbation
Association: gene-small molecule associations by differential expression of gene following small molecule perturbation
Measurement: gene expression by microarray

Increased expression (100):
- EPS8L1 (EPS8 signaling adaptor L1)
- THSD7A (thrombospondin type 1 domain containing 7A)
- CAV2 (caveolin 2)
- TUBA4B (tubulin alpha 4b)
- NUDT18 (nudix hydrolase 18)
- CYP3A7 (cytochrome P450 family 3 subfamily A member 7)
- TMEM242 (transmembrane protein 242)
- MVD (mevalonate diphosphate decarboxylase)
- KCNMB4 (potassium calcium-activated channel subfamily M regulatory beta subunit 4)
- GPR35 (G protein-coupled receptor 35)
- BBLN (bublin coiled coil protein)
- KCNJ5 (potassium inwardly rectifying channel subfamily J member 5)
- NDUFAF5 (NADH:ubiquinone oxidoreductase complex assembly factor 5)
- RHPN1-AS1 (RHPN1 antisense RNA 1)
- TNFSF14 (TNF superfamily member 14)
- CEP170B (centrosomal protein 170B)
- NDST1 (N-deacetylase and N-sulfotransferase 1)
- LHX2 (LIM homeobox 2)
- NRCAM (neuronal cell adhesion molecule)
- ABCC9 (ATP binding cassette subfamily C member 9)
- RGS12 (regulator of G protein signaling 12)
- MED25 (mediator complex subunit 25)
- CNTFR (ciliary neurotrophic factor receptor)
- TAS2R14 (taste 2 receptor member 14)
- ULBP2 (UL16 binding protein 2)
- CD59 (CD59 molecule (CD59 blood group))
- RBFOX1 (RNA binding fox-1 homolog 1)
- B9D1 (B9 domain containing 1)
- DNASE1L2 (deoxyribonuclease 1 like 2)
- RBPMS (RNA binding protein, mRNA processing factor)
- SPTBN5 (spectrin beta, non-erythrocytic 5)
- DIMT1 (DIM1 rRNA methyltransferase and ribosome maturation factor)
- TRAPPC9 (trafficking protein particle complex subunit 9)
- LRRC75B (leucine rich repeat containing 75B)
- SLC16A3 (solute carrier family 16 member 3)
- WSCD1 (WSC domain sialate O sulfotransferase 1)
- IL6ST (interleukin 6 cytokine family signal transducer)
- MEG3 (maternally expressed 3)
- PTHLH (parathyroid hormone like hormone)
- ALDH4A1 (aldehyde dehydrogenase 4 family member A1)
- GPATCH4 (G-patch domain containing 4 (gene/pseudogene))
- NDST3 (N-deacetylase and N-sulfotransferase 3)
- LTBP3 (latent transforming growth factor beta binding protein 3)
- PKNOX1 (PBX/knotted 1 homeobox 1)
- TNIK (TRAF2 and NCK interacting kinase)
- PCDHGB6 (protocadherin gamma subfamily B, 6)
- COL1A1 (collagen type I alpha 1 chain)
- TMOD1 (tropomodulin 1)
- TMC7 (transmembrane channel like 7)
- SLC48A1 (solute carrier family 48 member 1)
- FZD3 (frizzled class receptor 3)
- EPN2 (epsin 2)
- ATP9A (ATPase phospholipid transporting 9A)
- ANGEL2 (angel homolog 2)
- UBR4 (ubiquitin protein ligase E3 component n-recognin 4)
- ARHGAP44 (Rho GTPase activating protein 44)
- FLOT1 (flotillin 1)
- CD22 (CD22 molecule)
- NYX (nyctalopin)
- TYMP (thymidine phosphorylase)
- SIGLEC8 (sialic acid binding Ig like lectin 8)
- PON3 (paraoxonase 3)
- SYT13 (synaptotagmin 13)
- CLDN17 (claudin 17)
- GVINP1 (GTPase, very large interferon inducible pseudogene 1)
- EPHB1 (EPH receptor B1)
- PTGDR2 (prostaglandin D2 receptor 2)
- PI4K2A (phosphatidylinositol 4-kinase type 2 alpha)
- LGALS2 (galectin 2)
- HPCAL4 (hippocalcin like 4)
- TNFRSF12A (TNF receptor superfamily member 12A)
- MSLN (mesothelin)
- SUGP1 (SURP and G-patch domain containing 1)
- SULT4A1 (sulfotransferase family 4A member 1)
- GABARAPL1 (GABA type A receptor associated protein like 1)
- VSIG10 (V-set and immunoglobulin domain containing 10)
- TPSB2 (tryptase beta 2)
- MTCP1 (mature T cell proliferation 1)
- IL1A (interleukin 1 alpha)
- ABAT (4-aminobutyrate aminotransferase)
- AMACR (alpha-methylacyl-CoA racemase)
- USP2 (ubiquitin specific peptidase 2)
- CPN2 (carboxypeptidase N subunit 2)
- PHF7 (PHD finger protein 7)
- ACKR5 (atypical chemokine receptor 5)
- SARM1 (sterile alpha and TIR motif containing 1)
- ADH1A (alcohol dehydrogenase 1A (class I), alpha polypeptide)
- SLC39A9 (solute carrier family 39 member 9)
- ADGRG2 (adhesion G protein-coupled receptor G2)
- H2BC4 (H2B clustered histone 4)
- PLA2G4C (phospholipase A2 group IVC)
- COL9A3 (collagen type IX alpha 3 chain)
- CA5B (carbonic anhydrase 5B)
- DUSP4 (dual specificity phosphatase 4)
- ODAD2 (outer dynein arm docking complex subunit 2)
- CLIC5 (CLIC family member 5)
- ANGPTL2 (angiopoietin like 2)
- B3GALNT1 (beta-1,3-N-acetylgalactosaminyltransferase 1 (Globoside blood group))
- COL18A1 (collagen type XVIII alpha 1 chain)
- NR2F2 (nuclear receptor subfamily 2 group F member 2)

Decreased expression (98):
- ARG1 (arginase 1)
- GPR68 (G protein-coupled receptor 68)
- SLC16A4 (solute carrier family 16 member 4)
- CBX8 (chromobox 8)
- ZDHHC24 (zDHHC palmitoyltransferase 24)
- DEPDC5 (DEP domain containing 5, GATOR1 subcomplex subunit)
- REC8 (REC8 meiotic cohesin complex component)
- NABP1 (nucleic acid binding protein 1)
- NSD1 (nuclear receptor binding SET domain protein 1)
- TICAM1 (TIR domain containing adaptor molecule 1)
- EXO5 (exonuclease 5)
- EGR3 (early growth response 3)
- PDE12 (phosphodiesterase 12)
- POLM (DNA polymerase mu)
- FBXL6 (F-box and leucine rich repeat protein 6)
- EMILIN2 (elastin microfibril interfacer 2)
- TNFSF9 (TNF superfamily member 9)
- KLRA1P (killer cell lectin like receptor A1, pseudogene)
- DYNC2H1 (dynein cytoplasmic 2 heavy chain 1)
- IBA57 (iron-sulfur cluster assembly factor IBA57)
- LTBP2 (latent transforming growth factor beta binding protein 2)
- MAP3K14 (mitogen-activated protein kinase kinase kinase 14)
- AGT (angiotensinogen)
- SPACA9 (sperm acrosome associated 9)
- PRICKLE3 (prickle planar cell polarity protein 3)
- NECAB3 (N-terminal EF-hand calcium binding protein 3)
- ZNF493 (zinc finger protein 493)
- METTL16 (methyltransferase 16, RNA N6-adenosine)
- ACAD10 (acyl-CoA dehydrogenase family member 10)
- FLT4 (fms related receptor tyrosine kinase 4)
- NCS1 (neuronal calcium sensor 1)
- SH2D4A (SH2 domain containing 4A)
- ZNF286A (zinc finger protein 286A)
- TRPS1 (transcriptional repressor GATA binding 1)
- PROX1 (prospero homeobox 1)
- USP5 (ubiquitin specific peptidase 5)
- SLAMF7 (SLAM family member 7)
- DPY19L1P1 (DPY19L1 pseudogene 1)
- HROB (homologous recombination factor with OB-fold)
- SLC17A2 (solute carrier family 17 member 2)
- TFAP4 (transcription factor AP-4)
- SPINT1 (serine peptidase inhibitor, Kunitz type 1)
- TBKBP1 (TBK1 binding protein 1)
- C1QB (complement C1q B chain)
- MYO15A (myosin XVA)
- AHDC1 (AT-hook DNA binding motif containing 1)
- GNRH1 (gonadotropin releasing hormone 1)
- IFIT1 (interferon induced protein with tetratricopeptide repeats 1)
- ACP3 (acid phosphatase 3)
- FGF23 (fibroblast growth factor 23)
- UPP1 (uridine phosphorylase 1)
- GUCA2A (guanylate cyclase activator 2A)
- TRAF2 (TNF receptor associated factor 2)
- B4GALT2 (beta-1,4-galactosyltransferase 2)
- PRSS53 (serine protease 53)
- TMBIM1 (transmembrane BAX inhibitor motif containing 1)
- CHPF (chondroitin polymerizing factor)
- RAPGEFL1 (Rap guanine nucleotide exchange factor like 1)
- IBSP (integrin binding sialoprotein)
- ARID3B (AT-rich interaction domain 3B)
- HNRNPA3P1 (heterogeneous nuclear ribonucleoprotein A3 pseudogene 1)
- LOC100287590
- C4BPA (complement component 4 binding protein alpha)
- SLC35F6 (solute carrier family 35 member F6)
- H2AC14 (H2A clustered histone 14)
- ZNF442 (zinc finger protein 442)
- MUC2 (mucin 2, oligomeric mucus/gel-forming)
- ZMAT5 (zinc finger matrin-type 5)
- TANC2 (tetratricopeptide repeat, ankyrin repeat and coiled-coil containing 2)
- STBD1 (starch binding domain 1)
- TPST1 (tyrosylprotein sulfotransferase 1)
- MTSS2 (MTSS I-BAR domain containing 2)
- SLC5A2 (solute carrier family 5 member 2)
- H2AC13 (H2A clustered histone 13)
- BTF3P11 (basic transcription factor 3 pseudogene 11)
- RPL23AP53 (ribosomal protein L23a pseudogene 53)
- DSPP (dentin sialophosphoprotein)
- NNAT (neuronatin)
- GABRA2 (gamma-aminobutyric acid type A receptor subunit alpha2)
- CAMKMT (calmodulin-lysine N-methyltransferase)
- CXCR3 (C-X-C motif chemokine receptor 3)
- ZNF484 (zinc finger protein 484)
- SP1 (Sp1 transcription factor)
- SMR3B (submaxillary gland androgen regulated protein 3B)
- CASS4 (Cas scaffold protein family member 4)
- TNS2 (tensin 2)
- TOM1 (target of myb1 membrane trafficking protein)
- H2BC15 (H2B clustered histone 15)
- FGF6 (fibroblast growth factor 6)
- ARMCX4 (armadillo repeat containing X-linked 4)
- DHRS9 (dehydrogenase/reductase 9)
- USP53 (ubiquitin specific peptidase 53)
- REM1 (RRAD and GEM like GTPase 1)
- PMFBP1 (polyamine modulated factor 1 binding protein 1)
- MGP (matrix Gla protein)
- EXD3 (exonuclease 3'-5' domain containing 3)
- KCNA6 (potassium voltage-gated channel subfamily A member 6)
- PARP3 (poly(ADP-ribose) polymerase family member 3)
